# Gen Acute Myeloid Leukemia GSE87870 1

Organism: Mus musculus
Source: Enrichr library RNAseq Automatic GEO Signatures Mouse
Set type: genes differentially expressed between conditions of a GEO RNA-seq study

Up-regulated or higher (250):
AA986860, Abcb10, Abcb4, Abcb6, Abcg4, Abhd16a, Acbd4, Acp1, Adcy6, Afmid, Agfg2, Agpat3, Agpat4, Agtr1a, AK157302, Akap7, Alad, Aldh1a1, Aldh1a7, Ank, Ank1, Aqp1, Aqp9, Arhgef40, Arl4a,
Atg4a, Atp6v0a1, Bcl2l1, Bcl2l11, Brpf3, Bsdc1, Btnl10, Btrc, Cachd1, Capn5, Caskin2, Ccrl2, Cd82, Cd99l2, Cdc25b, Cdc6, Cdkl1, Cdr2, Cep76, Cercam, Chac2, Cln8, Cnnm2, Cracd, Crat,
Creg1, Ctse, Cul4a, Cyth3, Dcaf6, Dclk2, Dennd2c, Dhrs11, Diaph3, Dnajb2, Dnajb3, Dnajb4, Dok4, Dpf3, Drc10, Dtl, Dusp8, E2f2, Ehbp1l1, Eif2ak1, Endod1, Epb42, Epor, Ermap, Fads1,
Fads3, Fam234b, Fbxo7, Fbxo9, Fech, Fhdc1, Fn3krp, Fzr1, Galnt10, Gch1, Gclc, Gclm, Gfap, Gfi1b, Gm10240, Gm13370, Gm9625, Gpr146, Gpsm2, Gstt1, Gypa, H2bc27, Hace1, Hagh, Hbq1b,
Hs6st1, Hspa12b, Iba57, Igtp, Ilrun, Inhca, Ints10, Isca1, Isg20, Itpa-ps1, Itsn1, Katnal1, Kctd14, Kctd7, Kel, Kif18a, Kif18b, Kif4, Klf16, Klhl41, Lig1, Lpcat3, Mafk, Marchf3, Mboat2,
Mettl27, Mfsd2b, Mgll, Micall2, Mpp2, Mturn, Mybl2, Myef2, Myh10, Myo1d, Nacad, Nadk2, Naprt, Necab1, Ninl, Nipa1, Nmnat3, Nqo1, Nrip3, Ntn4, Nusap1, Nutm1, Nxpe2, Or2y7, Ormdl3,
Osbpl1a, Paqr9, Parvb, Pbx3, Pck2, Pcx, Pcyt1b, Pheta2, Phyhip, Pi4k2b, Pigq, Pir, Plaat3, Plpp1, Pml, Ppm1d, Ppp1r15a, Ppp6r2, Prkar2b, Prnp, Prxl2a, Ptdss2, Rab3il1, Rad23a, Ranbp10,
Ranbp17, Rap1gap, Rfx2, Rhag, Rhd, Rnf123, Rnf139, Rnf26, Ryk, Sack1g, Samd14, Scd1, Selenbp2, Serinc5, Sh2d4a, Sh3glb1, Sh3tc2, Sh3yl1, Slc14a1, Slc16a1, Slc16a10, Slc1a5, Slc20a1, Slc22a23, Slc25a21,
Slc26a1, Slc2a4, Slc30a9, Slc38a5, Slc43a1, Slc6a20a, Slc6a9, Smap1, Smox, Snx22, Sowaha, Sox12, Sppl2b, Add1, Srxn1, St3gal5, Stom, Stx2, Susd2, Tceal8, Tinagl1, Tk1, Tlcd1, Tmcc2, Tmem120b,
Tmod1, Tnfaip2, Tom1l1, Tpm3-rs7, Tpst1, Trim10, Tspan15, Tspan33, Tspan8, Tubb2a, Txnrd2, Ubac1, Ugt8a, Urod, Vangl1, Vopp1, Blm, Wdr91, Wipi2, Ypel4, Zbtb32, Zbtb46, Zcchc3, Zdhhc15, Zfp367

Down-regulated or lower (250):
1600014C10Rik, Acap1, Adgrg3, Adss1, Agap2, Agpat2, Agps, Agtrap, Ahcy, Alas1, Aldh3a2, Alox5ap, Ampd2, Anxa2, Anxa3, Ap3s1, Arhgap15, Arhgap9, Arhgdib, Arhgef18, Arid3a, Arid5a, Arpc1b, Atp1b1, Atp8b4,
Atxn10, B4galnt1, B4galt6, C3, Capza1-ps1, Cbfb, Cbx4, Ccdc125, Cd37, Cd53, Cd63, Cdca7l, Cebpe, Cep55, Chd7, Chdh, Chit1, Ckap4, Cldn15, Clec12a, Clec4a2, Clec4b2, Clec5a, Cmtm7, Coro1a,
Cotl1, Cry1, Csgalnact2, Cst7, Ctps2, Ctsg, Cyrib, Def6, Dio2, Dock9, Dram1, Dstn, Dtx4, Egln3, Lbp, Elane, Elovl5, Eno1, Erg, Ero1a, Evi2b, Fam107b, Far2, Fbxl14, Fcgr2b,
Fcnb, Fes, Ffar2, Flot2, G6pdx, Gadd45b, Galns, Gapdh, Gapt, Gbe1, Gca, Gfi1, Glt1d1, Gm1604b, Gmfg, Gnai3, Gpi1, Gpr160, Gstm1, Gsr, Gys1, Hdc, Hhex, Hk2, Hk3,
Hmga1, Hmgn2, Hsd17b11, Hvcn1, Id1, Igsf6, Il16, Impa2, Irak3, Kcnab2, Kcnj2, Lasp1, Limd2, Lin28a, Lman2l, Lmnb2, Lmo4, Lpar2, Lta4h, Ltb4r1, Ly6c2, Macroh2a1, Mapkapk3, Mboat7, Mgl2,
Mgst1, Mgst2, Mid1, Mlec, Mocos, Mogat2, Mpo, Ms4a3, Msra, Mtus1, Myb, Myo18b, Naa60, Ncam1, Ncf1, Ncf2, Ncf2-rs, Ncf4, Neto2, Nfam1, Nherf1, Nkg7, Nnt, Nrg4, Nucb2,
Nxn, Olr1, Palm, Parvg, Pde2a, Pde3b, Peli2, Pfkfb3, Pgam1, Pgd, Pgm2, Pkm, Plac8, Ppm1f, Ppp1r18, Prom1, Prss57, Prtn3, Psd4, Psen1, Pstpip1, Ptgr1, Ptpn6, Pxk, Pxn,
Pxylp1, Pygl, Rab27a, Rab31, Rab32, Rab3d, Rab44, Rac2, Rassf2, Rcsd1, Rflnb, Rgs14, Rgs19, Rhou, Rin3, Rinl, Rnf130, Rnf26rt, Rps2, Rps6ka1, S100a11, Sash3, Scnn1a, Sell, Serpinb1a,
Sgms2, Sh3kbp1, Shmt1, Slc22a15, Slc28a2, Slc39a11, Slc68a1, Smpdl3a, Soat1, Sp140, Spi1, Sptlc2, Srgn, Srpk2, Stap1, Stat4, Stk26, Sun2, Sypl1, Tacc2, Tagln2, Tes, Tesk2, Tm6sf1, Tmed3,
Tmem38b, Tmem43, Tmem50b, Tnfaip8, Tnfrsf1a, Tpm3, Traf3, Traf3ip3, Trem3, Trim16, Tspan14, Tspan2, Tspan5, Twf2, Txndc11, Ubb-ps, Ugdh, Ugp2, Vav1, Vim, Was, Wls, Xbp1, Xpc, Zbtb7b

Study: GSE87870
